Organism: Homo sapiens
Source: Harmonizome dataset Tahoe Therapeutics Tahoe 100M Perturbation Atlas
Set type: drug perturbation
Association: gene-drug perturbation associations by differential expression of gene following drug perturbation
Measurement: gene expression by RNA-seq

Increased expression (100):
COL6A3, ERRFI1, MYH9, TIMP3, COL5A1, POTEF, AHNAK, TGFBI, LRRFIP1, EGFR, CDH13, CALR, HMGA2, ENO1, IGFBP3, PDLIM5, PRELID2, FN1, MACF1, ACTG1, PTPN14, KYNU, VEGFC, TNS3, VEGFA,
WWTR1, NRXN3, ITPR1, ITGA2, PRSS23, TPM3, SND1, SEMA3A, VCL, RUNX1, MSN, LAMB1, PLEC, KMT2C, JARID2, ALK, COL7A1, ITGAV, FLNA, BNIP3, HSP90AA1, N4BP2L2, AKAP12, PTPN12, SYNJ2,
TEAD1, HIVEP3, C1D, ROBO1, FAM20C, NECTIN3, FTH1, FBN1, NBAS, DCBLD2, ZSWIM6, AGAP1, B2M, DYNC1H1, LPP, ENO2, MYL6, NFE2L1, APLP2, MMP2, VIM, IL6, FNIP1, INTS6, SLC4A7,
RAI14, CHD9, HUWE1, EEF2, ARHGAP22, SETBP1, EXOC4, ITGB3BP, IMMP2L, LAMC1, TLN1, NPM1, STXBP1, F3, SEPTIN9, CACNA1C, MTREX, DLGAP4, NIBAN2, FBXL7, HSP90AB1, LAMB3, ITM2B, SERPINE2, SMYD3

Decreased expression (100):
GAPDH HSPA5 TMSB10 COL1A1 MT2A NDRG1 CYP1B1 NAMPT FTL FAM13A COL1A2 ERO1A SCD ELL2 H3-3B KMT2E RTN4 OGA PTMA ARRDC3 RLF ADM WSB1 BHLHE40 UBC
ZNF292 DDIT4 BNIP3L PDE10A TXNIP LMAN1 EMP1 CCNI SPAG9 GNAS HIF1A NALF1 TBC1D23 TFG CD99 CALU RNF24 UGCG TENT5A CANX SPARC KDM3A BRWD3 LOC112694756 GOLGA4
HSP90B1 HBP1 TRA2A SRP54 RAB1A CADM1 COG5 CD109 FUS MAP1LC3B ANXA2 MT1X ITGB1 PDE4D ACSL3 TUBB MARCHF6 CALM2 SERPINE1 PIAS1 GPCPD1 ANKRD17 TXNRD1 RPL32 RPL34
GBE1 USP3 CHCHD2 MXI1 MARCKS SETD5 RBM39 SEPTIN7 CCT6A PRRC1 TMEM39A PAG1 IKBIP TM4SF1 ZNF217 UBA6 H1-0 UBE2O NUP54 SLC2A3 SSBP2 CNOT2 ARF4 THY1 RSAD2

Gene list: ETC-206_SW 1088
ETC-206 perturbation in SW 1088 cell line (Tahoe Therapeutics)
